Organism: Homo sapiens
Source: Enrichr library LINCS L1000 Chem Pert
Set type: genes differentially expressed after treatment with a drug or compound
Resource: https://clue.io/

Up-regulated or higher (17):
- ADM (adrenomedullin)
- ADRB3 (adrenoceptor beta 3)
- AK2 (adenylate kinase 2)
- ALOX5AP (arachidonate 5-lipoxygenase activating protein)
- BLCAP (BLCAP apoptosis inducing factor)
- CASP10 (caspase 10)
- CHRNG (cholinergic receptor nicotinic gamma subunit)
- CIB2 (calcium and integrin binding family member 2)
- CTNNA1 (catenin alpha 1)
- DCAF8 (DDB1 and CUL4 associated factor 8)
- DUSP22 (dual specificity phosphatase 22)
- EHMT1 (euchromatic histone lysine methyltransferase 1)
- GFAP (glial fibrillary acidic protein)
- GLP2R (glucagon like peptide 2 receptor)
- GTSE1 (G2 and S-phase expressed 1)
- HDAC6 (histone deacetylase 6)
- ITGAE (integrin subunit alpha E)

Down-regulated or lower (2):
- ANKRA2 (ankyrin repeat family A member 2)
- TIMM9 (translocase of inner mitochondrial membrane 9)

Set: CPC005 PC3 24H-v-ama37-10.0
